Set: CRCGN017_MCF10A.WT.HP_24H:N11
Species: Homo sapiens
Database: Harmonizome dataset Carcinogenome Chemical Perturbation Carcinogenicity Signatures
Description: griseofulvin 33.52 um perturbation at 24 h in MCF10A.WT.HP (Carcinogenome)
Set type: small molecule perturbation
Association: gene-small molecule perturbation associations by differential expression of gene following small molecule perturbation
Measurement: gene expression by L1000 assay

Increased expression (166):
H2BC12, STK10, SSBP2, ADAM10, NUP133, HBA1, H2BC9, CDPF1, CXCL2, IDE, ID2, GATA2, H2BC5, HBB, H2BC4, USP7, PIK3C3, PECR, VAPB, TIGAR, NFKBIE, SLC75A1, NOSIP, PSORS1C2, ADAT1,
NPIPA6, H1-2, GATA3, HYAL4, LCE2B, ATP12A, TMCO1, RELB, PTPN1, S100A4, OXSR1, SH2B3, ABCG4, ABCA12, MMP1, FCHO1, RGS2, FOXO4, H2AC6, CYB5R2, SERPINB7, MYOD1, RAB3B, H2AC7, VLDLR,
MINDY2, ZMAT3, RAB31, TNFRSF8, SMIM41, TERF2IP, LYN, CD83, OSR2, H2AC19, IER5, ARAP3, PPP2R5E, TASOR2, PRSS23, STIMATE, KPLCE, H2BC21, DLC1, CRELD2, CCDC86, SLC2A6, EGLN1, FCN1, PLAG1,
CYP2A13, HAL, CDSN, RBBP9, COL9A2, SERPINB8, CGB8, PKIG, DUSP14, HLX, SLC35B1, CEMIP2, CORO2B, OXTR, ZC3H15, PTEN, CBARP, SSX3, PALMD, CPM, TICAM1, FERMT2, LORICRIN, UNC13A, LOC124906748,
OTUB2, SLC19A3, FZD4, ISG15, CAPN9, FAT1, ALOXE3, URB2, ZNF155, ADAP2, KRT9, H2BC3, OPN1MW3, DCAF13, DNAJB14, RECK, ESF1, MEIS1, CDH5, MTCH1, DYNC1LI1, CXCR4, ATP8B2, PCDH12, UFSP2,
SPI1, GHR, METTL22, SIM1, EXD3, HEMK2, PRRG1, RALA, VSX1, SQLE, DNAJA1, KRT2, KCNJ8, CTSG, RBMS1, BEX4, CLCN1, KTN1, SPAG16, LRRC32, TMEM184C, LOC107985101, FAM107A, PYCARD, FLG,
SPEG, PJA2, PSG7, RFTN1, CHRNA9, ZFP36, CNPY4, FSHB, NECAP1, CWH43, COL4A5, ADRM1, BCAS2, TBC1D31, PRKCQ, ARHGAP29

Decreased expression (141):
UBE2C ADI1 KRT14 HMG20B DCK SLC35F2 NLRP4 HADH TOP2A CCNB1 ETFB DSG2 CCNB2 CDK1 AURKB ANKRD10 GALE CD44 XPNPEP1 CIRBP GTF2IRD1 NIPSNAP1 DDIT4 CDCA4 HS2ST1
MACROD1 CDC45 TP53 TTC19 CKAP2 COG4 PLK1 ASF1B RFC2 EZH2 NUP93 CDK4 PCCB RACGAP1 KIF11 LOC112694756 MKI67 POLE2 FBXO5 BLM PSMG1 NUSAP1 BIRC5 CBR3 CCNA2
ARFGAP3 C1GALT1 NCAPH HMMR SUV39H1 PRC1 ZDHHC6 CENPA MAD2L1 GFUS NUP85 RUVBL1 CCL21 TOR3A POGK RBM47 UBR7 RLIM S100A2 MRPS16 SREBF1 RPL39L BORA RNF43 NCAPG2
MCM9 PBK BCKDHA YEATS4 CDCA8 RPA3 RMI1 PSRC1 PENK PABPC3 TECR EMC9 DNM1 ASPM SLC25A5 CDT1 POLD1 MICALL2 CDC20 CDC25B ADD3 SPC25 RANGAP1 KIF2C IARS2
KIF4A GPSM2 NPM3 WASF1 AKT1 TROAP CRTC3 PGM1 TACC3 NCAPD2 MBIP FOXM1 PSMB8 MCM5 GMDS CCL13 CDKN3 PHGDH PCNA PTTG1 PTBP1 UROS KAT5 DCAF11 PPIE
TDP1 ELP4 SLC37A4 NMU NDUFS7 R3HDM4 HAUS4 PIMREG USP13 KIF14 CBX3 CENPN TLCD3A XPO7 NR1H3 TPX2
